Gene list: CRCGN012_HEPG2_24H:N20
Species: Homo sapiens
Database: Harmonizome dataset Carcinogenome Chemical Perturbation Carcinogenicity Signatures
Description: curcumin 10.32 um perturbation at 24 h in HEPG2 (Carcinogenome)
Set type: small molecule perturbation
Association: gene-small molecule perturbation associations by differential expression of gene following small molecule perturbation
Measurement: gene expression by L1000 assay

Increased expression (27):
P4HTM, MNAT1, GPER1, E2F2, UBQLN2, MAPKAPK5, HERC6, ABCC5, PPARG, GSTZ1, PRR15L, UGDH, KLHL9, LCN2, TXNRD1, CXCL2, ALAS1, PAF1, DYRK3, NUDT9, CIDEC, NOL3, TBC1D10C, PSMB10, CCNA1,
H2BC12, SQSTM1

Decreased expression (31):
IARS2, ADI1, SLC7A5, MAPK13, HMG20B, TARBP1, CCNB2, ZDHHC6, ZNF586, TRIB3, LDHD, DNAJA3, CCNB1, ST6GALNAC2, VDAC1, HERPUD1, HMGCS1, GDF15, DDIT4, ZMIZ1, PLK1, RHEB, TLCD3A, CD58, HLA-DMA,
SOAT2, ASPM, S100A4, OXA1L, PSRC1, ARID5B
